Gene set: CPC009 MCF7 6H-BRD-K78167523-10.0
Species: Homo sapiens
Database: Enrichr library LINCS L1000 Chem Pert
Set type: genes differentially expressed after treatment with a drug or compound
Resource: https://clue.io/

Up-regulated or higher (32):
APOE, ATG4A, ATRX, BGN, BICD2, BRCA2, CAD, CAMSAP1, CEBPZ, CENPS, CHST3, CMAS, DHRS9, FOXM1, FRMPD4, IFNAR1, ISL1, ITFG2, MARS1, MYCBP, NR3C1, NUDT21, PRPF18, REX1BD, SEC22B,
TAFAZZIN, TPI1, XYLB, ZNF79, ZNHIT2, ZNHIT3, ZNHIT6

Down-regulated or lower (60):
- ABCG1 (ATP binding cassette subfamily G member 1)
- AGFG2 (ArfGAP with FG repeats 2)
- AOAH (acyloxyacyl hydrolase)
- AP3S2 (adaptor related protein complex 3 subunit sigma 2)
- APBA1 (amyloid beta precursor protein binding family A member 1)
- ARIH1 (ariadne RBR E3 ubiquitin protein ligase 1)
- ARPP19 (cAMP regulated phosphoprotein 19)
- ATG12 (autophagy related 12)
- ATP2A3 (ATPase sarcoplasmic/endoplasmic reticulum Ca2+ transporting 3)
- BABAM2 (BRISC and BRCA1 A complex member 2)
- BCAT2 (branched chain amino acid transaminase 2)
- BDH2 (3-hydroxybutyrate dehydrogenase 2)
- BMP10 (bone morphogenetic protein 10)
- BSPRY (B-box and SPRY domain containing)
- C1orf35 (chromosome 1 open reading frame 35)
- C6 (complement C6)
- CACNA1I (calcium voltage-gated channel subunit alpha1 I)
- CELF2 (CUGBP Elav-like family member 2)
- CLDN14 (claudin 14)
- CLDN15 (claudin 15)
- CLDN7 (claudin 7)
- CLIP1 (CAP-Gly domain containing linker protein 1)
- COL8A1 (collagen type VIII alpha 1 chain)
- CUL5 (cullin 5)
- DCPS (decapping enzyme, scavenger)
- DDX19A (DEAD-box helicase 19A)
- DHRS2 (dehydrogenase/reductase 2)
- DKFZP434A062 (uncharacterized LOC26102)
- DMWD (DM1 locus, WD repeat containing)
- DNAJC4 (DnaJ heat shock protein family (Hsp40) member C4)
- DPF2 (double PHD fingers 2)
- ECT2 (epithelial cell transforming 2)
- EDDM3B (epididymal protein 3B)
- EIF3A (eukaryotic translation initiation factor 3 subunit A)
- EPOR (erythropoietin receptor)
- ERG (ETS transcription factor ERG)
- FAM234B (family with sequence similarity 234 member B)
- GM2A (ganglioside GM2 activator)
- GP2 (glycoprotein 2)
- GPX1 (glutathione peroxidase 1)
- HHEX (hematopoietically expressed homeobox)
- IL12A (interleukin 12A)
- ITGA5 (integrin subunit alpha 5)
- ITGA6 (integrin subunit alpha 6)
- LYRM1 (LYR motif containing 1)
- MELK (maternal embryonic leucine zipper kinase)
- MTMR2 (myotubularin related protein 2)
- NREP (neuronal regeneration related protein)
- NT5DC2 (5'-nucleotidase domain containing 2)
- NTRK2 (neurotrophic receptor tyrosine kinase 2)
- PAX8 (paired box 8)
- PDGFRL (platelet derived growth factor receptor like)
- RBPJ (recombination signal binding protein for immunoglobulin kappa J region)
- SGCB (sarcoglycan beta)
- SLC14A2 (solute carrier family 14 member 2)
- SLC2A6 (solute carrier family 2 member 6)
- SYDE1 (synapse defective Rho GTPase activating protein 1)
- TMEM109 (transmembrane protein 109)
- TRMT5 (tRNA methyltransferase 5)
- UBE3B (ubiquitin protein ligase E3B)
